Organism: Mus musculus
Source: Enrichr library RummaGEO DrugPerturbations 2025
Set type: genes differentially expressed after treatment with a drug or compound
Resource: https://rummageo.com/

Up-regulated or higher (715):
A1cf, Aadac, Aard, Aasdh, Abat, Abca9, Abcb10, Abcb11, Abcb6, Abcc6, Abcd1, Abcd2, Abhd12, Abhd14b, Abhd18, Abtb1, Acaa1a, Acad10, Acad8, Acad9, Acadsb, Acbd5, Ache, Acly, Aco1,
Acot7, Acp6, Acsl1, Acss3, Acy1, Acy3, Adamts13, Adgrv1, Adh4, Adra2b, Afm, Agfg2, Agl, Agmat, Agmo, Agxt, Aifm3, Akr7a5, Alad, Alb, Aldh1b1, Aldh4a1, Aldh5a1, Aldh6a1, Aldh7a1,
Alg6, Amer2, Amz1, Angptl2, Angptl3, Angptl6, Ank, Ank3, Ankrd24, Ankrd46, Ano8, Aplp2, Apoh, Aqp11, Aqp9, Arhgap18, Arhgap42, Arhgap6, Arhgef37, Arhgef40, Arl6ip1, Arsb, Art4, Arvcf, Asah2,
Asb10, Asgr2, Aspdh, Atg3, Atl3, Atosa, Atp23, Atp7b, Atp8a1, Auh, Azin1, Bbox1, Bche, Bckdha, Bckdhb, Bcl7a, Bco2, Bmp2, Bmp5, Bphl, Btbd2, C1qtnf7, C6, C8g, Ca2,
Ca5b, Ca8, Cadm3, Calcoco1, Calcrl, Caprin2, Casp9, Cavin2, Cbx2, Ccdc148, Ccdc159, Ccdc163, Ccdc166, Ccdc30, Ccdc91, Ccl27a, Ccs, Cd1d1, Cd300lg, Cd82, Cd99l2, Cdadc1, Cdc14b, Cdh2, Cdkl5,
Cebpa, Cep57l1, Cept1, Cers2, CES3, Cfap20, Chac2, Chdh, Chn2, Chp2, Cib2, Cisd1, Clcn2, Clec14a, Clec4g, Clmn, Cnnm3, Coasy, Cog4, Cog5, Col18a1, Colec10, Colec11, Colec12, Comt,
Copg2, Coq8a, Coro1b, Cpn2, Crhr2, Crot, Cryz, Csf1r, Ctdsp1, Cxxc5, Cyb5a, Cyb5b, Cyb5d2, Cyb5r3, Cyb5rl, Cygb, Cyp27a1, Cyp2e1, CYP2F1, Cyp4v3, Cyp8b1, D2hgdh, Daam1, Dbi, Dbt,
Dcaf11, Dclk3, Dct, Ddah1, Ddo, Decr2, Deptor, Dgat2, Dgkz, Dhcr7, Dhdh, Dhfr, Dhrs3, Dhrs7, Dhtkd1, Dio1, Dixdc1, Dmac2, Dmgdh, Dnai1, Dnajc28, Gpt, Dpp4, Dpyd, Dpys,
Dpysl2, Dram2, Dsg2, Dynlt3, Ebp, Ebpl, Echdc1, Echdc3, Efcc1, Efemp1, Ehd3, Eif4ebp2, Elovl5, Elovl6, Enho, Enpep, Enpp1, Epb41l4b, Epor, Erg28, Ergic1, Etfa, Eva1a, Exph5, F10,
F13b, F8, F9, Faah, Fads1, Fads2, Fah, Fam117a, Fam13a, Fam149b, Fam167a, Fam171a2, Fam8a1, Farp2, Fbln5, Fbxl17, Fbxl20, Fbxo21, Fbxo3, Fchsd2, Fdft1, Fdps, Fech, Fgfr3, Fggy,
Fkbp4, Fmo1, Fmo3, Fnip2, Foxo3, Foxo4, Frmd4b, Rufy3, Gabarapl1, Gabra3, Galm, Galnt11, Ganc, Gatb, Gatd1, Gatd3a, Gatm, Gc, Gba2, Gbe1, Gcat, Gcdh, Gch1, Gchfr, Gclm,
Gcsh, Ggcx, Ghrl, Glb1, Glo1, Gm2a, Gpbp1l1, Gpd1l, Gpld1, Gpr155, Gpr157, Gprc5c, Gpsm2, Grb7, Grid1, Grsf1, Gsto1, Gstt1, Gstz1, Gucy1b1, Gzf1, H2az2, Haao, Habp2, Hacd4,
Hadh, Hadhb, Hagh, Haus4, Hc, Hcfc1r1, Hdac11, Hectd3, Hes6, Hey1, Hgfac, Hibadh, Hnrnph3, Homer2, Hpd, Hpgd, Hpn, Hs3st6, Hsd17b12, Hsd3b7, Hykk, Iah1, Idh1, Idh3b, Ido2,
Ifngr2, Igfals, Igfbp2, Il1rap, Irf3, Isoc1, Itpka, Ivd, Iyd, Izumo4, Jade1, Jmjd8, Kansl1l, Kcna2, Kcnn2, Kcp, Kctd12, Kdr, Kdsr, KIAA0040, Mpp1, Kit, Klb, Klhl21, Klkb1,
L2hgdh, L3hypdh, Lactb2, Lama1, Lamp2, Ldlr, Lect2, Letm2, Letmd1, Lhfpl1, Lhfpl2, Lhpp, Lhx2, Limd1, Lims2, Lin7a, Lipc, Lmnb1, Lpcat3, Lratd1, Lrit2, Lrp4, Lrrc3, Lum, Lypla1,
Lyplal1, Magix, Man1a, Man2b1, Maob, Mapt, Marchf8, Marf1, Mbl2, Mblac2, Mbnl1, Mccc1, Mccc2, Mef2c, Mettl17, Mgst3, Mip, Mipep, Mlxipl, Mlycd, Mmab, Mmd, Mme, Mmp15, Mmut,
Mpdu1, Mpdz, Mpst, Mpv17l, Mrnip, Mroh2a, Mroh7, Mrpl50, Msmo1, Msmp, Mtfr1, Mthfd1, Mtss2, Mvk, Mycbp2, Mycl, Myct1, Myh7b, Myo1b, N4bp2l1, Naalad2, Naaladl2, Nadk, Nadk2, Naprt,
Nck2, Ndfip1, Ndrg2, Nectin3, Nfib, Nherf2, Nhsl3, Nipsnap1, Nit2, Nkd1, Nme3, Notum, Npc1, Npr1, Npr3, Nqo2, Nr1d1, Nr1d2, Hrg, Nrn1, Nrxn1, Nsdhl, Nsun7, Ntm, Ntn4,
Ocln, Oit3, Olfml1, Osbpl1a, Osgep, Otc, Otud1, Oxr1, P2ry1, Pah, Pamr1, Pank1, Paox, Papss2, Paqr7, Pcbd1, Pcca, Pccb, Pcdha6, Pde4c, Pdk2, Pdxk, Pecr, Pemt, Pex7,
Pgm1, Pgm2l1, Pgrmc1, Phka2, Phkb, Phlpp1, Phyhd1, Piezo2, Pigr, Pik3ca, Pink1, Pipox, Pitrm1, Pkp4, Pla2r1, Plekha6, Plpp3, Plscr2, Plscr4, Pm20d1, Pnpla8, Rbp4, Pon1, Pon3, Ppfia4,
Ppp1r37, Ppp1r3c, Ppp2r5a, Ppp3cb, Prdx5, Prelp, Prickle4, Prkag2, Prkcb, Prkd3, Prkg1, Prkra, Prlr, Proc, Prodh, Prodh2, Proz, Prps2, Prss23, Prss8, Prxl2c, Ptcd3, Ptgs1, Pth1r, Ptk2b,
Ptp4a3, Ptprb, Ptprd, Pts, Pttg1ip, Pxmp2, Pxt1, Pxylp1, Pygl, Qdpr, Rab14, Rab3ip, Rab5b, Rad23a, Rarres1, Rasgrp2, Rassf7, Rbl2, Rbpms2, Rdh16, Rdx, Repin1, Retreg2, Retreg3, Rfk,
Rfx4, Rhbdd3, Rida, Rmdn1, Rmdn3, Rmi1, Rnf128, Rnf13, Rnf141, Rnf152, Rnf167, Rnf5, Rnpepl1, Rpl3, Rsrp1, Rtn4, Rxrg, Sar1b, Sardh, Sc5d, Scnn1a, Scrn3, Sdha, Sec16b, Selenot,
Sema3d, Sema6c, Sephs2, Sepsecs, Septin4, Serpina6, Serpinc1, Serpind1, Serpinf1, Sesn3, Setd3, Sft2d2, Sfxn2, Sgms2, Sh2d4a, Sh3bgrl, Sh3glb2, Shmt1, Shmt2, Sirt5, Slc10a1, Slc16a11, Slc16a2, Slc1a2, Slc25a1,
Slc25a10, Slc25a36, Slc26a1, Slc27a5, Slc29a1, Slc2a2, Slc2a8, Slc31a1, Slc35d2, SLC35E2B, Slc38a3, Slc38a4, Slc39a8, Slc40a1, Slc46a1, Slc46a3, Slc66a2, Slc67a1, Slc6a13, Sltm, SLX1A, Smarca2, Smpdl3a, Snai2, Sord,
Sox5, Spata2l, Sprn, Spry1, Spsb2, Srbd1, Srd5a2, Srl, Srsf5, Sspn, St13, St6galnac2, Stard10, Stard4, Steap3, Steep1, Stk4, Stradb, Stxbp6, Suclg2, Suox, Svip, Sycp1, Syt1, Syt3,
Taok3, Tars3, Tbc1d32, Tbcel, Tbx3, Tcea3, Tdp2, Tecr, Tent5c, Tfam, Tfap4, Tgfbi, Tgfbrap1, Tiam2, Timcc, Timp2, Tjp3, Tkt, Tlcd1, Tlcd2, Tle2, Tln2, Tmbim6, Tmem183a, Tmem184a,
Tmem204, Tmem205, Tmem220, Tmem25, Tmem260, Tmem276, Tmem33, Tmem53, Tmprss6, Tnfrsf19, Tom1l2, Tpk1, Tppp, Tprkb, Trim65, Tspan12, Ttc36, Ube2h, Uevld, Ugt3a1, Upb1, Ushbp1, Vipr1, Vkorc1, Wdr11,
Wdtc1, Wfdc1, Wrn, Xkr9, Ypel3, Zcchc2, Zcwpw1, Zdhhc9, Zeb2, Zfand1, Zfp28, Zfp503, ZNF395, Znrf2, Zranb3

Down-regulated or lower (649):
Dnaja2 Pkm Cdk7 Ptpn1 Grwd1 Fosl2 Eya3 Ccar1 Anp32e Golga5 Sbds Igdcc4 Rhoc Rasd1 Raph1 Sting1 Insc Tmed7 Slamf1 Dnah2 Kpnb1 Col4a1 Wsb2 Ccdc120 Lrrc70
Mrtfa Gpr35 Cytip Atp6v0a1 Slc37a1 Igf2bp1 Creb5 H2ac20 Arfip2 Runx1 Mapre1 Tigar Fbxw8 Ddn Donson Nmt1 Mdfi Cdkn1a Psmc2 Ufd1 Spsb3 Osmr Shb Mbd1 Rars1
Slc7a1 Thoc5 Adamts1 Slc4a1ap Ppp1r18 Tifa Mapkapk2 Nup88 Epb41 Nlrp12 Fastk Tpm4 Gnl2 Gstcd Cd93 Itprip Trp53rkb Foxk2 Ebi3 Ltv1 Psmd8 Zc3h7a Polr1e Gja4 Eme2
Ube2g2 Msn Eif2b3 Vasp Ptpn2 Tat Syt12 Ddx28 Ssb Pdcd11 Rassf1 U2af1 Il17ra Tmem43 Rtn4rl2 Riok3 Mt3 Pole4 Lyve1 Got1l1 Gpr107 Fezf1 Specc1 Sdsl Tacc2
Il4ra Fchsd1 Hcls1 Hnrnph2 Spns1 Map3k6 Hnrnpdl Anapc16 Mvp Numbl Farsa Pacsin3 Ror1 Ktn1 Cep170 Sec13 Tmem212 Nubp1 Nt5c2 Blzf1 Pik3ip1 Coq8b Ube2j2 Ddx39a Necap2
Grina Srgn Tgm2 Nop16 Spring1 Abcf1 Enc1 Isg15 Ptrh1 Hars1 Chst11 Wars1 Fam98a Apaf1 Tatdn2 Rap1gap2 Medag Hnrnpab Cfl1 Rbm8a Tbc1d10b Spindoc Eapp Vta1 Bcl2l1
R3hcc1l Arg2 Rasip1 Cfap69 Kctd10 Rusc1 Tubb6 Mbd2 Hdc Eppk1 H13 Flywch1 Pitpna Picalm Sell C5ar1 Gba1 Pgm1 Jmjd1c Kri1 Lrrc47 Trub2 Rnf185 Ibtk Notch4
Hpx Slc12a4 Cct3 Prelid3b Clip2 Ramp3 Apold1 Bpgm Srpra Rint1 Aldoa Alpk1 Snx7 Snx11 Upp1 Krt18 Psmd12 Rras Prg4 Bcl3 Gar1 Tmem167 Slc3a2 Ap1ar Psen1
Rdh13 Rab31 Kctd3 Cog3 Pcsk5 Fbl Mmp14 Psme3 Rilpl1 Slc35a4 Myo16 Vtn Coro1a Ric8a Cyb561 Brms1 Nostrin Itih4 Procr Sftpd Prmt1 Irf7 Npnt Cks1b Wdr74
Dram1 Mphosph10 Hexim1 Dusp8 Eif4a1 Ddx39b Inhbb Taf1c Eif3d Ppp1r12c Sfr1 Nubp2 Tmem82 Nop14 Mrap Otub1 Prpf38a Qrsl1 ZNF324 Vps37c Nolc1 Trmt6 Rcan1 Slc16a3 Mefv
Gpnmb Gpr31 Cidec Sema4c Cd33 Cd63 Asprv1 Zmat3 Pdgfc Pspc1 Rab33b Sema6b Morf4l2 Arf1 Nsrp1 Rhoj Kcnt2 Cfap210 Tssc4 Tut1 Slc39a14 Serinc3 Mybl1 Ubap1 Kcnj8
ZNF23 Lrrc25 Myd88 Bysl Col13a1 Brix1 Polr3d Tnfrsf12a Cd28 Gtf2b Pfkp Pakap Ebna1bp2 Fgg Lama5 Gemin6 Lsg1 Ctsl Pelo Mydgf Bag3 Ints5 Bcl6b Hilpda Ttc1
Smim3 Piwil2 Plcl1 Socs3 Stxbp2 Spsb1 Tmed9 Yrdc Nkx3-1 Trib2 Vcan Ppp1r14b Taf2 Qsox1 Srxn1 Rbm42 Puf60 Tsr1 Nos3 Fmnl2 Fga Col4a2 Pfn1 Cpsf2 Arfgap3
Psat1 Cog8 Barx2 Igf2bp2 Rbm3 Slc39a10 Traf2 Cadm4 Rab4b Ppp1r11 Il1rn Zmynd19 Gprc5b Ddx50 Phf10 Spred3 Adamts4 Serpine1 Ppp2cb Dusp2 Cfb Stx12 Get4 Pla2g12a Vars1
Vopp1 Plin2 Slc35b1 Nphp1 Tmed10 Slc13a5 Zdhhc24 Bcl2l2 Gan Gars1 Unc45a Lrg1 Gosr2 Fxyd5 Hp Bmper Ptpn11 Fbxo28 Eif6 Rnf220 Bet1l Nol12 Arid5a Hmces Trpv2
Cttn Gfpt2 Ngdn Ccl5 Rrs1 Adam9 Kctd13 Litaf Maea Lmo4 Arl15 Secisbp2 Cpb2 Prkar1a Ptx3 Hsp90aa1 Tbc1d8 Cdc34 Kif3b Fibp Tfe3 Plrg1 Casz1 Pdlim7 APOBEC3H
Ifrd1 Sart1 Fstl1 Zcchc9 Eif2b1 Ubl4a Sertad1 Kras Chd7 Slc10a3 Ficd Becn1 Arpc1b Gas2l1 Srprb Mctp2 Pcsk1 Csgalnact2 Ehd1 Map3k8 Dpep3 Ddx56 Ftsj3 Cxcl14 Atp6v0c
Tmem87b Eif4e Cep76 Cltb Plin4 Afdn Rrp12 Slc16a6 Prpf3 Tmem62 Kctd1 Phf23 Crtac1 Stx18 Slc36a4 Grb10 B3galt1 Thbd Rab35 Actr1a Fabp4 Cd300lf Mad2l1bp Plaur Ddx1
Psmd4 Tmem119 Zc3h13 Znrf1 Git1 Dnajb5 Klk9 Sec22b Dph5 Sdad1 Pum3 Slc2a1 Tfpt Mamstr Or10j5 Crnkl1 Emd Ddx24 Srp19 Ciapin1 Tmem39a Pik3c2a Ecscr Ccdc97 Peds1
Slc6a8 Cebpz Noazfp Adora2a Synpo Gtf2f1 Cdk9 Tlnrd1 Sumo3 Mpg Selp Rab34 Slc35f6 Nfil3 Cd38 Psmc4 Aen Esam Mybbp1a Rrp1 Mark4 Gtf3c6 Il18bp Col9a2 Fmnl1
Slc52a2 Ssx2ip Slc40a1 Atf4 Tead4 Arhgdia Kctd15 Ier3 Lyset Itih3 Il1r1 Itga2 Ppp2r5b Skap2 Hk1 Fgb Nop58 Mmp9 Eftud2 Dusp10 Eif2b2 Cpne8 Pou6f1 Pla2g7 Acp3
Sppl2a Cemip2 Rhbdf2 Plec Slc31a2 Pld1 Sbno2 Tead1 Ets2 Alg2 Lrrc59 Kif5b Rlf Lepr Pak4 Cc2d1a Dda1 Nfxl1 Akap12 Tuba8 Ttpal Itgb3 Orm1 Slc11a1 Gprc5a
Cct2 Ncf1 Mtrex Spaca6 Smarce1 Grn Trim39 Tmed5 Plac8 Sgsm3 S100a11 Chmp4b Tbcb Psmc5 Orai2 Trim27 Tnip1 Sema3f Fbxl19 Glipr2 Lin7b Zscan22 Ier5 Gpatch4 Limk1
Atp6v1g1 Gpx3 Btg3 Tamm41 Ddit3 Tfrc Ncdn Ccrl2 Slamf9 Ctnnbl1 Trip6 Ezr Pin1 Mphosph6 Flot2 Rrp7a Ift22 Treml2 Hmox1 Cldn14 Tbrg4 Adrb2 Hif1a Capg Calr
Fxr2 Acvr1b Map4k4 Pym1 Cxcl9 Rnf25 Lpin3 Pik3r5 Traf1 Ikzf4 Plekhs1 Dok3 Tpcn2 Golt1b Tdg Slc25a28 Rcan2 Nucleolin Adcy1 Suco Spcs2 Batf Osbpl10 Rad17 Slc41a2
Alox12 Phkg2 Itgam Dbn1 Heg1 Zfp689 Slc39a6 Cttnbp2nl Cast Nfkbiz Crispld2 Angptl4 Dlgap4 Pfkfb2 Vmp1 Mcam Psmd7 Fpr2 Arfgap1 Ykt6 Ccnl1 Erh Prpf31 Dnajc10

Gene list: GSE220520 5 V 2 ETHANOL MOUSE
Study: GSE220520
